LJP006 HEPG2 24H-imatinib-10
Homo sapiens, Enrichr library LINCS L1000 Chem Pert

Set type: genes differentially expressed after treatment with a drug or compound
Resource: https://clue.io/

Up-regulated or higher (50):
XIST PRKAR2B SOX9 SOX4 SERPINB6 LAMC2 ST6GAL1 FABP4 MFAP5 KRT18 TJP2 TCIM SLC44A4 LMO2 LDLR PDCD4 PRKCH ASPN KLF4 IL6ST GLRX DUSP6 RBP1 NOS3 COX7A1
SLC5A3 FXYD5 DACH1 F2RL1 S100A11 ELK3 DST TLR4 EPCAM TIMP1 CDKN1C KCTD12 FHL2 EMP1 TM4SF1 RPL39L LGALS8 PSD3 CD9 MNAT1 TACSTD2 SLC43A3 DUSP5 MT1H RIN2

Down-regulated or lower (60):
- MAD2L1 (mitotic arrest deficient 2 like 1)
- TYMS (thymidylate synthetase)
- BIRC5 (baculoviral IAP repeat containing 5)
- MELK (maternal embryonic leucine zipper kinase)
- MCAM (melanoma cell adhesion molecule)
- ODC1 (ornithine decarboxylase 1)
- CCNA2 (cyclin A2)
- YKT6 (YKT6 vesicular SNARE protein)
- VCAM1 (vascular cell adhesion molecule 1)
- CXCL5 (C-X-C motif chemokine ligand 5)
- PFKL (phosphofructokinase, liver type)
- HLA-DQB1 (major histocompatibility complex, class II, DQ beta 1)
- KIF20A (kinesin family member 20A)
- GLDC (glycine decarboxylase)
- TOP2A (DNA topoisomerase II alpha)
- PNMA2 (PNMA family member 2)
- EIF5A (eukaryotic translation initiation factor 5A)
- OLFM4 (olfactomedin 4)
- TPSB2 (tryptase beta 2)
- HMGB3 (high mobility group box 3)
- COL1A2 (collagen type I alpha 2 chain)
- MYBL1 (MYB proto-oncogene like 1)
- PTTG1 (PTTG1 regulator of sister chromatid separation, securin)
- H2AX (H2A.X variant histone)
- CDKN3 (cyclin dependent kinase inhibitor 3)
- CDK1 (cyclin dependent kinase 1)
- PDLIM1 (PDZ and LIM domain 1)
- NR3C1 (nuclear receptor subfamily 3 group C member 1)
- CENPU (centromere protein U)
- TPSAB1 (tryptase alpha/beta 1)
- PLEKHM1 (pleckstrin homology and RUN domain containing M1)
- CADM1 (cell adhesion molecule 1)
- LIG1 (DNA ligase 1)
- HMGB2 (high mobility group box 2)
- RRM2 (ribonucleotide reductase regulatory subunit M2)
- C1S (complement C1s)
- CEP15 (centrosomal protein 15)
- CDC25B (cell division cycle 25B)
- KCNJ15 (potassium inwardly rectifying channel subfamily J member 15)
- CCNB2 (cyclin B2)
- ZWINT (ZW10 interacting kinetochore protein)
- CNN3 (calponin 3)
- COL3A1 (collagen type III alpha 1 chain)
- UBE2C (ubiquitin conjugating enzyme E2 C)
- PPP1R3C (protein phosphatase 1 regulatory subunit 3C)
- CAV1 (caveolin 1)
- CSRP2 (cysteine and glycine rich protein 2)
- P3H2 (prolyl 3-hydroxylase 2)
- GJA1 (gap junction protein alpha 1)
- FABP7 (fatty acid binding protein 7)
- CXCL12 (C-X-C motif chemokine ligand 12)
- NUSAP1 (nucleolar and spindle associated protein 1)
- ACTG2 (actin gamma 2, smooth muscle)
- PCLAF (PCNA clamp associated factor)
- HLA-DQA1 (major histocompatibility complex, class II, DQ alpha 1)
- PTGER4 (prostaglandin E receptor 4)
- DHRS2 (dehydrogenase/reductase 2)
- SKP2 (S-phase kinase associated protein 2)
- DCT (dopachrome tautomerase)
- KIF18B (kinesin family member 18B)
